Gene list: CPC005 PC3 24H-rlm-1-127-10.0
Species: Homo sapiens
Database: Enrichr library LINCS L1000 Chem Pert
Set type: genes differentially expressed after treatment with a drug or compound
Resource: https://clue.io/

Up-regulated or higher (36):
ASMT, GRN, APEH, KBTBD2, ASB4, RETREG2, ARHGAP26, GHR, DNTTIP2, ERG, DIPK2B, EIF4B, MTERF3, EPB41L1, AKR1C2, ARHGAP28, CCND2, MLEC, FRMPD1, CDC5L, ASRGL1, CYP1A2, AAK1, DNMT3L, DGAT1,
ADAMTS8, HNRNPH2, ATP6V0A2, JMJD7, CCDC144A, ADH5, ST3GAL6, NOS3, CPD, CEP76, AASS

Down-regulated or lower (13):
ATG3 HSPH1 PTMA CALML4 KCNMA1 GFRA2 CLTB CRELD1 NR4A2 FHL1 MPZL1 COL5A3 IGHM
